Set: TOP1
Species: Homo sapiens
Database: Harmonizome dataset LINCS L1000 CMAP CRISPR Knockout Consensus Signatures
Description: topoisomerase (DNA) I. This gene encodes a DNA topoisomerase, an enzyme that controls and alters the topologic states of DNA during transcription. This enzyme catalyzes the transient breaking and rejoining of a single strand of DNA which allows the strands to pass through one another, thus altering the topology of DNA. This gene is localized to chromosome 20 and has pseudogenes which reside on chromosomes 1 and 22. [provided by RefSeq, Jul 2008] (NCBI Entrez Gene Database, 7150)
Link: https://ncbi.nlm.nih.gov/gene/7150
Set type: gene perturbation
Association: gene-gene associations by differential expression of gene A following perturbation of gene B
Measurement: gene expression by L1000 assay

Increased expression (249):
CXCL14, FABP4, CD320, CA2, CD36, ADAM10, EIF5A, CBR3, ALCAM, ID4, MSN, HBB, PRDX2, ACP5, SDC2, IL13RA2, THBD, SOX9, HLA-DRA, PLBD1, SLC16A1, ATP6V0E2, ARMCX2, CRABP1, ALDH3A2,
FASN, CA12, TNS1, MAOA, RAPSN, POSTN, NFIB, FCGBP, CXCL6, AUTS2, XPO7, UNC13B, HLA-DPA1, PIP, ZBTB18, LSM5, ADGRG6, NETO2, STOM, ANOS1, MAGED1, MFAP2, TGFBR2, FHL1, MDFIC,
IMPA2, TUBB2B, SLC4A4, HK1, SEMA6A, FKBP1B, NMB, RAB38, PGC, RNASE1, ITGA6, S100A4, GJA1, DNM1L, AQP1, PLK2, PDE4D, PIK3C2B, ADIRF, PLPP3, ERBB2, ADGRL2, RDX, EDNRB, WDTC1,
SGCB, SLIT2, FABP5, AZGP1, ANP32E, TMEM158, ARID1A, VPS28, BCHE, TPBG, AGPAT5, RNF144A, HOXC10, NTRK2, RRM1, HEY1, NAV2, HLA-DRB1, LAMP3, COL9A3, PLS3, XIC, SPEN, NPY1R, CHEK1,
HELLS, FSTL1, ANXA10, ASPN, HNRNPAB, ZNF395, GSPT2, CCDC92, SCUBE2, COLEC12, EFNB2, CDC42, PJA1, IL27RA, TENM1, CYP2B6, NR3C2, CRYAB, KCTD12, MET, MAF, ACLY, CTSG, CEP170, PKIA,
PDGFRL, SRSF1, DCX, TUBB6, SH3BGRL, MICALL1, CTSK, RAB4A, UCHL1, CEP15, MTHFD1, ANKS1B, CASK, PRNP, CD74, BEX1, FLRT3, DUOX2, GTF2I, POLR2L, B3GNT1, ITGA2B, ZW10, ERC1, ID1,
RCAN1, KIF23, WSB2, EGFR, HAT1, HPGD, SMARCA1, CAPN6, SCAMP1, CCL18, ADRA2A, KRT14, CAV2, PPARG, SPAG9, DDX10, LEPR, LGALS13, MT1E, GPM6A, RPA1, CCNB1, MATN2, CNN3, MYO1B,
LCP1, SULT1C2, APLP2, TFDP1, ANP32A, ADGRA3, ACADL, MAGEA11, TG, VIM, ENTREP1, WDR6, PGD, SFRP1, SYNE2, LTBP2, QKI, CDCA4, CDC27, PAFAH1B3, ST6GALNAC2, RGS1, GNAL, NOTCH2, CORO1C,
EXOC7, CHPT1, NCAM1, ENO2, ABCB6, ST7, LRP12, EPHA2, ZNF532, OLFM4, PRPSAP1, KCTD14, DCXR, SUPT16H, METTL9, NRN1, CD200, SERPINB4, TIMELESS, PNMA8A, PLOD2, ALOX15B, EMP3, FZD1, TLR4,
CD96, KLRB1, MCM5, SAE1, ARHGAP29, PHC1, USP48, CPA3, TSPYL5, GFOD3P, LAMP5, SH3BGRL3, JCHAIN, RNFT2, SLC6A8, THPO, GCLM, LPXN, LRIG1, KAZN, GLA, MEOX1, SLITRK5, GABBR1

Decreased expression (248):
DLK1, FTH1, SCGB2A1, ATF3, SLPI, CHAC1, MUC16, ASS1, GUCY2C, TNNT1, CP, SPINK1, SERPINA5, CNTN1, SERPINB1, AMIGO2, SERPINB2, CLDN10, NRCAM, KRT19, YBX3, SLC2A5, DDIT3, EPCAM, KRT23,
DDIT4, ADA, SERPINA1, CCL20, DEPTOR, APOB, CDKN1A, C7, PERP, ELF3, BIK, IER5, EYA2, ANXA4, NCOA3, GRB7, OSR2, SCGB1D2, CD55, SNHG32, APOA2, RHOB, IL1R1, FGG, MB,
LGR5, NAMPT, VPS4B, KLHL41, CEBPB, S100A14, CKM, CFB, TTR, VTCN1, APOA1, MYL2, CXCL8, TNFAIP3, ARFGEF2, CAMK2N1, CRISP3, DHRS2, C1S, PHYH, AHSG, TSC22D1, MYL1, YTHDF1, DSP,
CXCL2, DEPP1, SLN, H2BC5, AGT, H1-2, SIK1, LYN, CALB1, VTN, TNFAIP2, TOX, S100P, PODXL, APOBEC3G, RPS4Y1, DEFB1, LGALS3, MEIS1, NEAT1, GABRP, TNNC1, IFITM1, CLEC11A, PDGFA,
ADM, UBE2B, HSPA1A, IFRD1, TNFSF4, ECM1, MAMLD1, VAV3, OSBPL3, SLC38A1, DNAJC6, MSLN, CLDN7, AFP, TSC22D3, OPTN, ACTA1, CRK, ISG15, BET1, SERINC3, LMO2, APOBEC3B, HSPB1, FDXR,
TTN, GMPR, ASNS, PARP12, GDPD5, C3, MOSPD1, BSG, H2BC21, HSPA12A, CTH, DCN, JUNB, IRAG2, H2AC6, FGB, CGA, UFM1, MBOAT7, MAP1LC3B, PEG3, LCN2, PITX3, SNAP25, PPP1R15A,
DKK1, MYO6, TNNC2, VPS13C, SDC4, CEMIP, LAMB1, COQ8A, RAMP1, EIF2S2, HOPX, AOC1, FILIP1L, SH3YL1, CAST, SRD5A1, DUSP2, LETMD1, CASP8, HSPH1, ANKRD28, SLC18A1, RAB9A, PAEP, FOLR1,
RAB5IF, MEG3, SPON1, RAB11FIP1, ATF4, PELI1, CREG1, CCNG1, ZMAT3, HLA-DQA1, PITX1, IER3IP1, ALB, SLC30A1, ALPP, DPM1, PKIG, BUD31, DMTF1, HSD11B1, OLR1, CDKN1C, IFT20, CCT8, NDRG1,
VAMP5, TIMM17B, FOS, TPPP3, RAI14, RPIA, MAGEA3, MAGEB2, LGALS9, DAAM1, ACTA2, OSER1, RPP38, PMAIP1, TMEM165, LDHA, MVP, STX16, CTSV, AP3S1, MDK, IFITM3, G0S2, S100A8, TPD52L2,
SLC25A36, SDF2L1, LIAS, PCSK6, IER2, RUNX1, ATP2A2, SLC38A2, AKR7A2, TUFT1, SS18L1, FXYD3, TREM1, TIMM22, TRIB3, SRPX2, MMP1, VAMP8, CSRP3, ZDHHC11, SCNN1A, EIF5, VPS13B
